Gene set: Genes Up-Regulated In HD Grade 4 Markers In Human Caudate Nucleus (HG-U133B) GSE3790
Species: Homo sapiens
Database: Enrichr library HDSigDB Human 2021
Study: GSE3790
Set type: gene signatures collected for Huntington's disease research
Resource: https://www.hdinhd.org/

Genes (514):
AASDH, ACBD5, ACSS1, ACSS3, ACTR3, ADCYAP1R1, ADGRV1, ADHFE1, AFDN, AGO2, AGPAT5, AIDA, AIFM3, AK3, AK4, AK4P3, AKT3, AMER2, ANAPC4, ANGPTL1, ANKDD1A, ANKIB1, ANKRD29, ANKRD44, AP1G1,
AP1S2, APCDD1, AQP4, ARB2A, ARHGAP42, ARHGAP5, ARHGEF26, ARID1B, ARID2, ARL6IP6, ARMC8, ARNT, ARRB1, ASAP1, ASH1L, ASPH, ASXL1, ASXL2, ATF7, B3GAT2, BBX, BCLAF3, BDH2, BLOC1S5, BMPR1B,
BRD10, BTBD7, CAB39L, CALCOCO2, CALD1, CAMK2D, CAMTA1, CCAR1, CCDC14, CCDC152, CCDC50, CCDC59, CCNT1, CDC26, CDC42SE1, CDCA7, CDK13, CEP85L, CFAP97, CHD2, CHD9, CHDH, CLK4, CMBL, CNTRL,
COA5, COPS9, COX15, COX16, COX20, CPEB4, CRB1, CREB1, CREBRF, CREBZF, CRLS1, CRTAP, CWC27, CWF19L2, CXXC5, CYBRD1, DAAM1, DCAF12, DCAKD, DCP1B, DCTN4, DDHD1, DENND6A, DHFR, DHFR2,
DHX30, DIAPH3, DIPK2A, DISP1, DNAJC1, DNAL1, DPP10, DPY19L4, DRC11, DTNA, DUBR, EGLN3, EIF2AK4, EIF4EBP2, ELK4, ENAH, ENTPD2, ENTR1, EPC1, ERCC4, ERGIC2, ESCO1, EWSR1, F5, FAHD2A,
FAHD2B, FAM120C, FAM167A, FAM181B, FAM199X, FAM204A, FAM221A, FAM228B, FARP1, FBXL3, FBXO8, FCHO2, FGD4, FGFR1OP2, FIBIN, FIGN, FKBP14, FMN2, FMNL2, FNIP1, FOXO3, FRMD6, FSTL5, GABRG1, GALNT15,
GALNT4, GAREM1, GAS5, GASK1A, GASK1B, GID8, GIGYF2, GKAP1, GLG1, GLI3, GLIS3, GMCL1, GMCL2, GNA13, GNG12, GOLIM4, GOLM2, GOPC, GPATCH2L, GPC6, GPR180, GPRC5B, GRAMD2B, GSPT1, GSTM3,
GTF3C6, HBP1, HDHD2, HEPACAM, HERPUD2, HES6, HIF3A, HMGB1, HNRNPD, HNRNPR, ICE2, IFNGR1, IGDCC4, IL17D, IL17RB, IL17RD, ING3, INIP, INO80D, IPO8, IRAG1, IRF2BP2, ITGB8, ITPKB, JMY,
KANSL1, KAT6A, KATNBL1, KCTD15, KCTD18, KCTD20, KCTD6, KDSR, KHDRBS3, KIAA1143, KIAA1958, KIF1B, KIF9, KLF3, KLHL24, KLHL5, KMT2C, KMT5B, KRR1, KRTCAP2, LATS2, LCORL, LEPROT, LIFR, LIN52,
LINC-PINT, LIX1, LLPH, LMAN1, LONRF3, LPP, LRIG2, LRP10, LSAMP, LTBP3, LTN1, LYPD6, LYRM2, MACO1, MAML2, MAP3K13, MAP3K2, MAPDA, MASP1, MAST4, MBNL3, MDM4, MEGF10, METTL16, MGA,
MGME1, MIB1, MIF4GD, MIR30C2, MKNK1, MKX, MON1B, MRPL27, MSI2, MTARC2, MTHFD2L, MTMR3, MTPAP, MVB12A, MYLK, NAA25, NADK2, NDUFS8, NEBL, NEO1, NFIA, NFIB, NHS, NIN, NIPBL,
NKTR, NLN, NMD3, NPAS3, NPL, NPM1, NSMCE1, NSUN6, NUB1, NUCKS1, NUDT12, NUMB, OARD1, OGFRL1, OMA1, OSBPL11, OSGEPL1, OTOS, PACRGL, PALD1, PAN3, PAPLN, PAQR8, PARP11, PARP8,
PAX6, PCDHB7, PCGF5, PCYT1A, PDE11A, PFKFB2, PGGT1B, PHACTR2, PHACTR3, PHKB, PHOSPHO2, PHYHD1, PIGM, PIK3C2A, PIRT, PLA2G12A, PLEKHH2, PLIN5, PMP2, PNISR, POC1B, POC1B-GALNT4, POGK, POLK, POLR3E,
PON2, POU2F1, POU3F2, PPARA, PPID, PPM1A, PPM1K, PPP4R2, PRDM16, PRKAA1, PRKAR2A, PRKD3, PRKG1, PRPF38A, PSAT1, PSD2, PTAR1, PTPN14, QKI, QSER1, RAB10, RAB12, RAB28, RAB34, RALGAPA2,
RASSF4, RASSF8, RAVER2, RBAK, RBBP4, RBM17, RESF1, REV3L, RFTN2, RFX3, RFX4, RFX7, RHOBTB3, RILPL2, RMDN1, RNF135, RNF182, RNF19A, RNF20, RNPC3, RORA, RORB, RP9, RPL22L1, RRM2B,
RSU1, SALL1, SAV1, SCAF11, SDCCAG8, SDK2, SEC22C, SELENOK, SEPTIN2, SERBP1, SERF2, SKA2, SLC14A1, SLC15A2, SLC15A4, SLC16A9, SLC18B1, SLC22A3, SLC24A4, SLC25A18, SLC25A36, SLC25A48, SLC38A9, SLC44A2, SLC7A2,
SLFN5, SMAD1, SMAD4, SMAD5, SMAD9, SNAPIN, SNHG5, SNRPN, SNURF, SNX5, SON, SOX6, SP1, SP4, SPART, SPIRE1, SPTBN1, SPX, SREK1, SRGAP2, SRSF4, SSPN, SSR3, ST6GALNAC3, STARD7,
STK33, STON2, STOX1, STT3B, STX17, STYX, SUMF2, SYCP3, SYNPO2, TAF15, TAF1D, TAOK1, TAPT1, TCF4, TCF7L2, TEAD1, TFCP2L1, TGFB2, TGFBR3, THOC2, TLCD5, TMEM107, TMEM14B, TMEM14C, TMEM14DP,
TMEM14EP, TMEM150C, TMEM167A, TMEM170A, TMEM216, TMEM237, TMEM256, TMEM267, TNRC6B, TRIM13, TRMT13, TRPS1, TSHZ2, TTC14, TTC17, TWSG1, TXNL1, U2SURP, UBA6, UBN2, UBXN2A, UHRF1, ULK4, UQCRC2, USF3,
USP34, USP47, USP53, VPS13C, WAC, WDR11, WTAP, YAP1, YME1L1, ZBED6, ZBTB10, ZBTB20, ZBTB33, ZBTB34, ZBTB35, ZBTB41, ZC3H12C, ZCCHC7, ZDHHC21, ZFAS1, ZFHX3, ZFP62, ZFP91, ZFYVE21, ZGRF1,
ZHX1, ZMAT3, ZNF207, ZNF266, ZNF322, ZNF420, ZNF462, ZNF507, ZNF518A, ZNF521, ZNF561, ZNF562, ZNF652, ZNRF3
